Organism: Homo sapiens
Source: Harmonizome dataset CMAP Signatures of Differentially Expressed Genes for Small Molecules
Set type: small molecule perturbation
Association: gene-small molecule associations by differential expression of gene following small molecule perturbation
Measurement: gene expression by microarray

Increased expression (97):
A4GNT, AGFG2, AKAP8L, ATN1, C11orf21, CAMKV, CCDC198, CCL24, CCL27, CCRL2, CD1C, CD52, CD70, CDA, CEP112, CEP250, CHRNA1, CLBA1, CLIP2, COQ8B, DEFB1, DNAJA4, DOK4, DTNB, DYRK1B,
EGFL7, ERC2-IT1, ETV7, FABP3, FAM66D, FGF6, FSHB, FSTL1, GH1, GPR137, GRIA4, HOXB3, IGFALS, IL13, IL33R, ING4, ITGA4, ITGA9, JAG1, KALRN, KCNB1, KCNJ5, KCNN1, KIAA0485, KIF1C,
KLHL24, KLHL25, KRT2, LOC100131532, LRRC37BP1, LTB4R, LUZP4, MAP3K13, MAPK14, MEGF6, MICAL1, MNDA, MYL10, MYO7B, MYRIP, NKX2-5, NRF1, OPCML, OPRK1, PAX3, PCDHB17P, PCDHGA11, PDLIM7, PNMA8A, PRMT8,
PSCA, RAB3GAP2, RASAL2, RECQL5, RNF125, SCRT1, SECTM1, SERPINB3, SLC12A4, SNED1, SSX1, STAB1, STS, SYT11, TAOK2, TAPBP, TBCD, TBXT, TM4SF5, TPM1, TPMT, TRD

Decreased expression (98):
PRICKLE3, FAM169A, ADGRG2, ZSCAN26, FOXN2, ZFYVE16, VPS39, ALS2CL, VGF, RAD51AP1, NRSN2, EPHA2, RASSF1, JMJD4, FERRY3, TMC7, NOD1, RGS2, RPUSD2, UBTD1, TUT1, TRIM62, PORCN, PIM2, DOC2A,
LZTR1, KREMEN2, C1orf159, DUSP2, ZNF532, STRA6, EHMT1, RAD54L2, DFFB, HSPA1L, FBRS, IFRD1, CHAC1, RPAP1, TPST2, IFT81, CAPG, TIMM50, ARHGDIG, MIR22HG, USB1, ZBTB48, TH, OSGIN1, CHMP7,
TICAM1, ALPK1, KMT5A, SLC25A22, IPO13, SKA1, FUT1, PER3, RAB3IL1, CRYGC, LRRC61, SPAG4, RHOBTB2, CTSF, POLR1G, ARHGEF1, SULT2B1, ATG16L1, DNAJB14, METTL16, LIG4, NOL10, GSTCD, ROBO1, FKBP14,
FBXL15, GMEB1, HS3ST3A1, ANKFY1, GLS2, CCNO, MAN2C1, CA5BP1, HOXC13, ZDHHC14, SGTA, IRF6, TESC, CDK20, YY2, C1QTNF3, DDIT3, GNB1L, PGBD5, ASPHD1, ADGRE5, NALF2, CASP3

Gene list: pempidine-6027
